Set: Bulk U2Os Small Molecules GSE120222 3
Species: Homo sapiens
Database: Enrichr library RNAseq Automatic GEO Signatures Human
Study: GSE120222
Set type: genes differentially expressed between conditions of a GEO RNA-seq study

Up-regulated or higher (250):
ABCA2, ABHD12, AC009299.4, AC090094.1, ACADVL, ACO2, ACTN4, ADAM12, ADAMTS12, ADAMTSL4, AKR1B1, ALDH7A1, ANKRD30BL, ANXA4, AP2M1, APLP2, APMAP, APP, ARPC1B, ARPC2, ARSB, ASIC1, ASPH, ATF6B, ATOX1,
ATP6AP1, B4GALNT4, BECN1, BUD23, C6orf15, CADM1, CADM3, CADM4, CALB2, CALD1, CANX, CAPNS1, CCDC80, CD151, CD81, CDC37, CDH13, CDH24, CDK5RAP3, CFL1, CHD3, CHMP3, CKAP4, CLSTN2, CNN1,
CNPY2, COL11A1, COL22A1, COL3A1, COL4A1, COL5A2, COL5A3, COL6A1, COL6A3, COL8A1, COLGALT1, COX7C, CPE, CRABP2, CRIM1, CTF1, CTNNA1, CTSB, CTSL, CTSZ, CYTL1, DAP, DDOST, DHFR, DNAJB11,
DNASE1L1, DOCK6, DPP7, DPYSL3, DYSF, EFEMP2, EIF3C, EMC1, ENOSF1, EWSR1, FAM120A, FARP1, FBLN1, FGFRL1, FIBCD1, FKBP10, FKBP1A, FLII, FLNA, FN1, FSTL1, FSTL3, FUBP3, GAA, GALNT16,
GALNT2, GAPDH, GAS6, GDI1, GFUS, GLIPR1, GNAS, GOLM1, GPAA1, GPAT2, GPC6, H3-3A, HDAC1, HLA-A, HLA-B, HLA-V, HNRNPM, HSBP1, IDS, IGF2R, IL32, INTS1, ITGA3, ITGB5, ITGBL1,
ITM2C, ITPR3, JAM3, JMJD8, KDELR1, KISS1, KLK6, KRT17, L1CAM, LAMC2, LAMP1, LARGE2, LMF2, LOXL2, LRRC15, LTBP1, MACROH2A1, MATN3, MELTF, MFGE8, MGAM, MLEC, MMP19, MMP2, MMP9,
MSN, MT-CO1, MT-CO3, MT-ND3, MTRNR2L8, MXRA7, MXRA8, MYO1D, MYO7B, MYOF, NDUFV1, NFE2L1, NID1, NME1, NME2, NOMO1, NOMO2, NPTN, NT5DC2, NTM, NUP210, P4HB, PARP6, PCOLCE, PDHA1,
PDIA4, PDIA6, PEBP1, PFKL, PGK1, PGRMC1, PIEZO1, PIGT, PITRM1, PLAGL1, PLBD2, PLOD3, PPIC, PRDX2, PRKCA, PSAP, PSPC1, PTPRF, PTPRG, PXDN, QSOX2, QTRT1, RAB7A, RBM3, RCN1,
RHOA, RPIA, RPS20, SAMD4B, SCARA3, SCARB1, SDC1, SELENON, SERPINA1, SERPINE1, SERPINE2, SLC25A39, SNRPF, SNX1, SOD1, SPARC, SPOCK1, SREBF2, SRP14, SRPX, SRPX2, STX16, SUMF2, SUMO3, SUN1,
SUSD5, TAGLN, TAX1BP3, TFDP1, TIMMDC1, TIMP2, TLE5, TMED4, TMED9, TMEM179B, TMEM59L, TNC, TPI1, TPP1, TSPAN4, TSTD1, TTYH1, TXNDC15, UBA1, UXS1, WDR45, XRCC6, YBX1, ZC3H7B, ZNF185

Down-regulated or lower (250):
CREBZF, ASB1, GINS3, SOX4, RAB11FIP1, DNAJC14, PMM2, MCM9, CHMP7, TRIM65, ANKS1A, CYB561D1, C19orf48P, DDX31, DLC1, SEMA4B, FAM161B, ARMC7, EEF2K, NUP62, IKZF4, NUAK1, DTX4, MAP2K7, CEBPG,
TACO1, SETD5, PYGO2, YJU2, SMG9, UBAP1, GMEB2, KCNA2, NCOA5, SGMS1, METTL1, RIOX2, SNW1, ZCCHC2, FOXK1, JAKMIP2, ZBTB40, PARP2, CHKA, GJC1, YARS2, SRSF3, SLC1A4, SLC25A38, SRSF7,
TGFBRAP1, AR, USP35, RPTOR, TET3, NSUN4, CENPO, C8orf58, METTL2A, HARS2, ZBTB21, GINS1, SRSF4, RNF185, TIAL1, MCPH1, POLR3B, WIPF2, KDM8, MAGEF1, SLC46A1, USP22, PRPF3, ZFP64, ZNF45,
POGK, HMGXB4, NME6, KSR1, CPSF7, E2F8, KIF16B, HEATR6, NAT10, RBM4B, CEP85, POLDIP3, SKA1, KAT5, EEPD1, CCDC120, HILPDA, NFRKB, KLHDC8B, ACVR1B, CBX2, LRRC42, BRINP1, ZXDA, GMEB1,
ZCCHC8, QNG1, ZNF445, COA7, TP53BP1, ZFHX4, KIF18B, NCAPH, C1orf216, ELMO2, IWS1, NOD1, HOXA13, PGBD1, CHD7, ASXL1, C6orf136, TSPYL5, KIF2C, CHST3, TBC1D14, KIAA1671, PLK1, SMIM3, GFOD2,
FZR1, STRADA, MOCS1, MFHAS1, BNIP1, PRPF38B, LINC02693, ACVR2B, GLI2, SP1, ZNF407, VANGL1, BCL2, RNF216P1, CRTC3, LUC7L, TRAIP, JADE1, FAM217B, PHLPP2, IRF8, SETDB1, SAP130, CYTH1, GCNT1,
CDAN1, CCDC97, SLC4A1AP, IBA57, BEND7, ATXN7L3B, LZTS1, FOXK2, ATXN1L, TEF, CHST10, SH3RF3, DGKD, MAST3, POLR1A, PRUNE1, TXLNA, MED8, ZNF346, GEMIN7, SRSF6, AP5S1, TTC23, SLC25A12, PATZ1,
AMIGO1, VEZF1, CTTNBP2NL, MAP6D1, CASP2, PEX11A, ZFP92, CCNB1, ANKRD1, ARMCX6, KNSTRN, MKRN2, FUT4, ZC3H14, PTPN3, TANC2, INO80, DOLPP1, ASPNAT, CCNJL, URB2, MTMR12, HSPA8, JRK, PPARGC1B,
REPS1, KANSL3, SRXN1, CCDC77, LRRC14, ZDHHC7, TRIM47, AIMP2, HNRNPF, PAFAH2, ATXN2, TRAM2, PKNOX1, ZNF608, H3-3B, ZNF740, SNX11, KLHL42, ACTR5, MOB2, OTULIN, MAPK14, KIF24, ABCF1, CCDC93,
SRRM1, PNMA1, ARHGEF7, JMY, ALKBH4, ADM2, RPUSD4, FNBP4, FAM193A, ROR2, MYO10, TTPAL, CSNK1D, MRTFB, SRSF1, NUP85, ZBTB4, SPOP, CDK12, CREBBP, SIRAL2, QTRT2, NLE1, ZMYND8, DCAF4
